Organism: Homo sapiens
Source: Harmonizome dataset CMAP Signatures of Differentially Expressed Genes for Small Molecules
Set type: small molecule perturbation
Association: gene-small molecule associations by differential expression of gene following small molecule perturbation
Measurement: gene expression by microarray

Increased expression (99):
ADAM17, ALCAM, APBA2, APBB2, ARHGDIA, ARHGEF11, ARTN, ASAP3, B9D1, CAMTA1, CAPN9, CASP3, CAVIN1, CDK3, CHST7, CLIP1, CNGB3, CNNM2, CSF1R, CYRIB, DGAT1, DNAJB12, EFHD1, ELOVL5, ELP1,
FEZ1, GADD45G, GGA1, GGA3, GID4, GOSR1, GSK3A, IQCC, IQCK, LAMP3, LHPP, LIN7A, LINC00115, LRP6, LSS, MAP3K5, MAPKAPK2, MCM3AP, MDM2, MEG3, MGAT3, MIIP, N4BP2L2, NCOA2, NDST2,
NF1, NFAT5, NLRX1, NPHP4, NPPA, NRN1, NRSN2, OASL, PAPOLG, PDGFA, PHF2, PIN1, PKNOX1, PLAGL1, PLCB1, PLEKHM1, PLK3, PLPP3, PMS2P2, PRKD3, PRRG4, PTPN21, PTPRA, RABGAP1, RANBP1,
RFNG, RGS12, SARS2, SIK3, SIM2, SLC20A2, SMG5, SOX9, SPAM1, SPAST, ST20, ST7, TCHH, THNSL1, TJAP1, TNFRSF10C, TRAPPC14, TSBP1, TUBA3C, UPF3A, WNT10B, YPEL1, ZDHHC14, ZNF197

Decreased expression (95):
- ABLIM3 (actin binding LIM protein family member 3)
- ADGRE5 (adhesion G protein-coupled receptor E5)
- ADPRM (ADP-ribose/CDP-alcohol diphosphatase, manganese dependent)
- ANXA2P3 (annexin A2 pseudogene 3)
- ARHGEF3 (Rho guanine nucleotide exchange factor 3)
- BAK1 (BCL2 antagonist/killer 1)
- BCOR (BCL6 corepressor)
- BMERB1 (bMERB domain containing 1)
- BRAF (B-Raf proto-oncogene, serine/threonine kinase)
- C14orf132 (chromosome 14 open reading frame 132)
- CBLIF (cobalamin binding intrinsic factor)
- CDH10 (cadherin 10)
- CDK20 (cyclin dependent kinase 20)
- CEBPA (CCAAT enhancer binding protein alpha)
- CEP131 (centrosomal protein 131)
- CHST8 (carbohydrate sulfotransferase 8)
- DCAF13 (DDB1 and CUL4 associated factor 13)
- DHX35 (DEAH-box helicase 35)
- DMTN (dematin actin binding protein)
- ECHDC2 (enoyl-CoA hydratase domain containing 2)
- EDEM1 (ER degradation enhancing alpha-mannosidase like protein 1)
- ELOA2 (elongin A2)
- ELP3 (elongator acetyltransferase complex subunit 3)
- EPB41L5 (erythrocyte membrane protein band 4.1 like 5)
- ETAA1 (ETAA1 activator of ATR kinase)
- FBXO46 (F-box protein 46)
- FMO4 (flavin containing dimethylaniline monoxygenase 4)
- FUT1 (fucosyltransferase 1 (H blood group))
- GPATCH3 (G-patch domain containing 3)
- GPR68 (G protein-coupled receptor 68)
- GRTP1 (growth hormone regulated TBC protein 1)
- H2AC16 (H2A clustered histone 16)
- HPS6 (HPS6 biogenesis of lysosomal organelles complex 2 subunit 3)
- HPSE (heparanase)
- HSD17B14 (hydroxysteroid 17-beta dehydrogenase 14)
- IFT140 (intraflagellar transport 140)
- IRF1 (interferon regulatory factor 1)
- IRF2BP1 (interferon regulatory factor 2 binding protein 1)
- KLHL25 (kelch like family member 25)
- KRT13 (keratin 13)
- LGALS3BP (galectin 3 binding protein)
- LOC390998
- LY6D (lymphocyte antigen 6 family member D)
- MAP3K20 (mitogen-activated protein kinase kinase kinase 20)
- MFAP2 (microfibril associated protein 2)
- MMP9 (matrix metallopeptidase 9)
- MYO1E (myosin IE)
- NCAM2 (neural cell adhesion molecule 2)
- NEK3 (NIMA related kinase 3)
- NR1H3 (nuclear receptor subfamily 1 group H member 3)
- P3H1 (prolyl 3-hydroxylase 1)
- PARD6A (par-6 family cell polarity regulator alpha)
- PARP12 (poly(ADP-ribose) polymerase family member 12)
- PDE12 (phosphodiesterase 12)
- PHLPP1 (PH domain and leucine rich repeat protein phosphatase 1)
- PLCB3 (phospholipase C beta 3)
- PLCXD1 (phosphatidylinositol specific phospholipase C X domain containing 1)
- PRELID3A (PRELI domain containing 3A)
- PRPH (peripherin)
- PXDC1 (PX domain containing 1)
- PYCR3 (pyrroline-5-carboxylate reductase 3)
- RAB3A (RAB3A, member RAS oncogene family)
- RASAL1 (RAS protein activator like 1)
- RASSF1 (Ras association domain family member 1)
- REEP4 (receptor accessory protein 4)
- RIGI (RNA sensor RIG-I)
- RIN1 (Ras and Rab interactor 1)
- RNF19A (ring finger protein 19A, RBR E3 ubiquitin protein ligase)
- RPL13P5 (ribosomal protein L13 pseudogene 5)
- SIK1 (salt inducible kinase 1)
- SLC39A7 (solute carrier family 39 member 7)
- SNAI2 (snail family transcriptional repressor 2)
- SOX12 (SRY-box transcription factor 12)
- STX1A (syntaxin 1A)
- TBC1D12 (TBC1 domain family member 12)
- TCTN1 (tectonic family member 1)
- TCTN2 (tectonic family member 2)
- TEDC2 (tubulin epsilon and delta complex 2)
- THBS3 (thrombospondin 3)
- THRAP3 (thyroid hormone receptor associated protein 3)
- TIGD6 (tigger transposable element derived 6)
- TRAIP (TRAF interacting protein)
- TUBG2 (tubulin gamma 2)
- USP6NL (USP6 N-terminal like)
- VEGFC (vascular endothelial growth factor C)
- WDR4 (WDR4 tRNA N7-guanosine methyltransferase non-catalytic subunit)
- WDR46 (WD repeat domain 46)
- XYLT2 (xylosyltransferase 2)
- ZDHHC18 (zDHHC palmitoyltransferase 18)
- ZFP69B (ZFP69 zinc finger protein B)
- ZMAT5 (zinc finger matrin-type 5)
- ZNF34 (zinc finger protein 34)
- ZNF350 (zinc finger protein 350)
- ZNF747 (zinc finger protein 747)
- ZNF816 (zinc finger protein 816)

Gene set: meclofenamic acid-7038
